Organism: Homo sapiens
Source: Harmonizome dataset LINCS L1000 CMAP Signatures of Differentially Expressed Genes for Small Molecules
Set type: small molecule perturbation
Association: gene-small molecule associations by differential expression of gene following small molecule perturbation
Measurement: gene expression by L1000 assay

Increased expression (45):
- 1060P11.3
- AKAP12 (A-kinase anchoring protein 12)
- CLDN3 (claudin 3)
- CXCL8 (C-X-C motif chemokine ligand 8)
- DDIT4 (DNA damage inducible transcript 4)
- DNAJB2 (DnaJ heat shock protein family (Hsp40) member B2)
- EPCAM (epithelial cell adhesion molecule)
- EPS8 (EGFR pathway substrate 8, signaling adaptor)
- FAM13A (family with sequence similarity 13 member A)
- GPER1 (G protein-coupled estrogen receptor 1)
- GRIA2 (glutamate ionotropic receptor AMPA type subunit 2)
- H2BC8 (H2B clustered histone 8)
- HLA-DPA1 (major histocompatibility complex, class II, DP alpha 1)
- HLA-DQA1 (major histocompatibility complex, class II, DQ alpha 1)
- HMOX1 (heme oxygenase 1)
- HSPA6 (heat shock protein family A (Hsp70) member 6)
- HSPA8 (heat shock protein family A (Hsp70) member 8)
- IER3 (immediate early response 3)
- MINDY1 (MINDY lysine 48 deubiquitinase 1)
- MKNK1 (MAPK interacting serine/threonine kinase 1)
- MSN (moesin)
- MT1F (metallothionein 1F)
- MTSS1 (MTSS I-BAR domain containing 1)
- MYO10 (myosin X)
- PDE4B (phosphodiesterase 4B)
- PON2 (paraoxonase 2)
- PRAME (PRAME nuclear receptor transcriptional regulator)
- PRKACB (protein kinase cAMP-activated catalytic subunit beta)
- PTK2 (protein tyrosine kinase 2)
- RAB29 (RAB29, member RAS oncogene family)
- RGS2 (regulator of G protein signaling 2)
- RHOB (ras homolog family member B)
- SAT1 (spermidine/spermine N1-acetyltransferase 1)
- SCGB2A1 (secretoglobin family 2A member 1)
- SCNN1A (sodium channel epithelial 1 subunit alpha)
- SERPINA1 (serpin family A member 1)
- SERPINA3 (serpin family A member 3)
- SERPINF1 (serpin family F member 1)
- SLC2A6 (solute carrier family 2 member 6)
- SNX13 (sorting nexin 13)
- SOD2 (superoxide dismutase 2)
- TFPI2 (tissue factor pathway inhibitor 2)
- TMEM176B (transmembrane protein 176B)
- TRIM2 (tripartite motif containing 2)
- VAV3 (vav guanine nucleotide exchange factor 3)

Decreased expression (23):
AQP3 CRISP3 CTSG CXCL13 ELANE GPNMB GUSBP11 IGHD IGHM IGL IGLL3P MAFF MBP MFAP5 PCOLCE2 RRS1 SERPING1 SLPI SPRR1B SPRY2 TMPRSS3 TPM4 TUSC3

Set: BRD-K99502566_-666_MCF7_6.0_h_10.0_um
